Organism: Homo sapiens
Source: Harmonizome dataset Tahoe Therapeutics Tahoe 100M Perturbation Atlas
Set type: drug perturbation
Association: gene-drug perturbation associations by differential expression of gene following drug perturbation
Measurement: gene expression by RNA-seq

Increased expression (100):
GBE1, GSE1, ZMIZ1, TSHZ2, TEAD1, THSD4, FNIP1, VEGFA, TRIO, HMGA2, NCOR2, LINGO2, HSPA8, MYOF, VPS41, SIK3, IPO7, FLNA, PRRC2A, ITGB1, SFPQ, ANO6, EGFR, KDM5C, AOPEP,
UBE3A, TNKS2, RFX2, ATP11A, PANK3, MSRB3, SERBP1, PICALM, SRRM2, NBEA, IMMP2L, PLCG1, ARID1A, ACVR1, SEMA6A, ZEB1, ZBTB44, FAM13B, DOCK3, SH3PXD2A, CTBP2, ZZZ3, GPD2, DIP2C, BNIP3,
NHSL1, PDE10A, TRPM7, KDM6A, ATP11B, JMJD1C, DENND1A, USP9X, EEF1A1, IGF2R, CLIP2, EIF4H, LARP4B, EPC2, SSBP3, HIRA, DIP2B, TSC22D1, ACADVL, RAB11FIP3, TMEM117, FRMD6, GATAD2B, ERC1, KIRREL1,
AFF4, NAA15, PRPF18, CNN3, MAD1L1, SOS2, METTL15, PDZD8, RPL3, KDM4B, MAPK8, MACF1, MTMR3, ZNF516, KAT6B, FGFR1, LAMC1, MTREX, KANK1, SMAD3, SMURF2, CHKA, KIAA1549, DHRS3, UIMC1

Decreased expression (100):
GAPDH MEST VIM PTMA HSP90B1 SOX4 PEG10 CANX PABPC1 HSPA5 MGP RPS6 TMSB10 MEOX2 RPL12 NFIB RPS8 PKM RPLP2 NUCKS1 IER3 TPK1 FTL COL1A2 RPS24
PDIA3 ENO1 ARL6IP1 NPM1 MT2A LDHA HSP90AA1 RPLP1 RPL19 CALR TPT1 PGK1 CENPF NFIA SCD HIF1A NAMPT APBB2 RPL28 RPL23 RPS3 SEPTIN11 CSDE1 MAP1B RPL35A
CD55 RPS25 APP QKI ASPH EIF4G2 P4HA1 EIF5B TET1 RPS11 S100A9 NAP1L1 CCNI TOP2A CBX3 KPNB1 RBM39 RPS19 TPI1 PCBP2 DIAPH3 PNRC1 ZFP36L1 PDE4D KIF5B
RPL34 SEC31A MKI67 ARID4B RPL5 ZBTB20 IRF2BP2 FN1 UBC FOXC1 RPL26 NIPBL RAD21 RPS21 CALM2 RPL8 GNAS WTAP RPLP0 CADM2 ATP1B3 RPL7 MEIS2 TPX2 PELI1

Set: Elagolix sodium_AN3 CA
Elagolix sodium perturbation in AN3 CA cell line (Tahoe Therapeutics)
